Silenced gene: AICDA
Species: Homo sapiens
Database: CM4AI KOLF21J CRISPRi Gene Perturbation Atlas, Harmonizome

Up-regulated genes (228):
ABRA, ACER1, ACIN1, ACRBP, ADAM29, ADAMTSL5, ADM5, AGAP5, AKNAD1, ALOX5AP, ANGPTL6, ANKRA2, ANKRD2, APBB1IP, APOH, AQP4, AQP8, ARID3B, ASB11, AVPR1A, BLM, BLNK, BRS3, BSX, BTNL3,
C20orf202, C2orf78, C7, C9orf57, C9orf72, CA8, CASP4, CBX5, CCDC78, CD19, CD300E, CD33, CD80, CDH17, CEACAM5, CFAP298, CFD, CHAT, CHRD, CHRNA10, CIMAP1C, CIMIP4, CLEC14A, CLEC3A, CLIP4,
CNGB1, CPZ, CRHBP, CRISP1, CTAGE4, CXCR5, CXorf58, CYP2A6, CYP4B1, DBT, DDX18, DHRS9, DLX4, DNAJC5B, DRD5, DYNLRB2, EFEMP1, EIF2S3B, ELAVL4, EME2, ENPP6, EPCIP, EQTN, ETNPPL, FAM216B,
FAM228A, FARSB, FFAR4, FGFBP1, FKBP1C, FNDC8, FOLR1, FOXL1, FOXS1, FRG2C, FSCN2, GAN, GARIN1A, GARIN6, GATA6, GFI1, GIMAP2, GJC2, GLYAT, GOLGA6B, GPR55, GPR78, HKDC1, HS3ST5, IBSP,
IGFBP7, IL1R2, IL23R, IRGM, ISL1, ISM2, ITGA8, KCNF1, KCNK3, KLHL17, KLHL41, KYNU, LAMP5, LCN1, LEMD1, LHX2, LILRA4, LOC107986837, LOC112694756, LOC124903233, LRIG3, MAST1, MED29, MEIOB, MFSD2B,
MGAM2, MGP, MPDU1, MPP4, MPPE1, MRC1, MUC22, MYBBP1A, MYBPC3, NDP, NECAB2, NKX6-2, NKX6-3, NPHS2, NR1I3, NYAP2, OAS3, OLIG2, OR1F1, OR2AG1, OR4D2, OR4D9, OR52H1, OR52N4, OR52N5,
OR9Q1, OSBPL1A, OVOL3, OXSR1, PAG1, PAQR9, PAX2, PECAM1, PKDREJ, PLA1A, PLEKHA6, PNMA6F, POTEF, PRDM16, PRM2, PRSS33, PUS1, RDH14, RHCG, ROPN1B, RORC, RPL38, RSAD2, RXFP2, S100G,
SAMD4B, SCNN1D, SEC22A, SFTA2, SFTPB, SH2D4B, SH3RF1, SHROOM1, SKIC8, SKOR1, SLC24A5, SLC2A2, SLC37A2, SLC38A3, SLC39A4, SLC4A1, SLC9C2, SLFN14, SLK, SMURF2, SOFU1, SPATA25, SPATA3, SPDYC, SPDYE9,
SPEGNB, ST8SIA2, SULF1, SVOP, SYT15, TBX10, TCAF2, TCEA2, TEX13A, THTPA, TLR4, TMEM87A, TOB1, TRPC5OS, TRPM5, TUBA3D, UCN, UPF1, USP26, VAX2, VEGFD, VPS26C, VPS39, ZBTB34, ZBTB9,
ZFP1, ZNF98, ZP2
